Organism: Homo sapiens
Source: Harmonizome dataset Tahoe Therapeutics Tahoe 100M Perturbation Atlas
Set type: drug perturbation
Association: gene-drug perturbation associations by differential expression of gene following drug perturbation
Measurement: gene expression by RNA-seq

Increased expression (100):
- CEACAM5 (CEA cell adhesion molecule 5)
- GPRC5A (G protein-coupled receptor class C group 5 member A)
- POTEF (POTE ankyrin domain family member F)
- BCL2L1 (BCL2 like 1)
- CLDN4 (claudin 4)
- FLNB (filamin B)
- SPTBN1 (spectrin beta, non-erythrocytic 1)
- C6orf132 (chromosome 6 open reading frame 132)
- ST14 (ST14 transmembrane serine protease matriptase)
- TJP1 (tight junction protein 1)
- JUP (junction plakoglobin)
- LOC102724023 (glutamine amidotransferase class 1 domain containing 3B)
- EGR1 (early growth response 1)
- ANXA11 (annexin A11)
- MYOF (myoferlin)
- STK24 (serine/threonine kinase 24)
- SH3RF1 (SH3 domain containing ring finger 1)
- WWC1 (WW and C2 domain containing 1)
- AREG (amphiregulin)
- TNFRSF21 (TNF receptor superfamily member 21)
- CCNL1 (cyclin L1)
- PCBP2 (poly(rC) binding protein 2)
- LIPH (lipase H)
- IFI27 (interferon alpha inducible protein 27)
- ASPH (aspartate beta-hydroxylase)
- RBM47 (RNA binding motif protein 47)
- RPL4 (ribosomal protein L4)
- SRRM2 (serine/arginine repetitive matrix 2)
- MUC1 (mucin 1, cell surface associated)
- LAMA4 (laminin subunit alpha 4)
- LRRFIP1 (LRR binding FLII interacting protein 1)
- VMP1 (vacuole membrane protein 1)
- PRSS3 (serine protease 3)
- MACC1 (MET transcriptional regulator MACC1)
- ITGA2 (integrin subunit alpha 2)
- UGCG (UDP-glucose ceramide glucosyltransferase)
- MYO1E (myosin IE)
- CYP3A5 (cytochrome P450 family 3 subfamily A member 5)
- PLSCR1 (phospholipid scramblase 1)
- FOSL1 (FOS like 1, AP-1 transcription factor subunit)
- HYOU1 (hypoxia up-regulated 1)
- SEPTIN9 (septin 9)
- APLP2 (amyloid beta precursor like protein 2)
- TNRC18 (trinucleotide repeat containing 18)
- LIMA1 (LIM domain and actin binding 1)
- TNFRSF10B (TNF receptor superfamily member 10b)
- ADGRF1 (adhesion G protein-coupled receptor F1)
- PCDH1 (protocadherin 1)
- ZFP36L2 (ZFP36 like 2 zinc finger CCCH-type)
- ATF4 (activating transcription factor 4)
- NECTIN2 (nectin cell adhesion molecule 2)
- CAPN8 (calpain 8)
- MPRIP (myosin phosphatase Rho interacting protein)
- PLEC (plectin)
- ARHGAP26 (Rho GTPase activating protein 26)
- EZR (ezrin)
- TIPARP (TCDD inducible poly(ADP-ribose) polymerase)
- DIAPH1 (diaphanous related formin 1)
- SLC38A2 (solute carrier family 38 member 2)
- EDN1 (endothelin 1)
- BCL9L (BCL9 like)
- ITPKC (inositol-trisphosphate 3-kinase C)
- AKAP13 (A-kinase anchoring protein 13)
- PABPC1 (poly(A) binding protein cytoplasmic 1)
- VEGFA (vascular endothelial growth factor A)
- P4HB (prolyl 4-hydroxylase subunit beta)
- SMAD3 (SMAD family member 3)
- ELF3 (E74 like ETS transcription factor 3)
- CLDN7 (claudin 7)
- MAL2 (mal, T cell differentiation protein 2)
- PFN1 (profilin 1)
- LYZ (lysozyme)
- LMO7 (LIM domain 7)
- NCEH1 (neutral cholesterol ester hydrolase 1)
- SLC7A5 (solute carrier family 7 member 5)
- NHERF1 (NHERF family PDZ scaffold protein 1)
- MCU (mitochondrial calcium uniporter)
- ARHGAP42 (Rho GTPase activating protein 42)
- PPP1R15A (protein phosphatase 1 regulatory subunit 15A)
- LGALS3BP (galectin 3 binding protein)
- PTBP3 (polypyrimidine tract binding protein 3)
- HMGCS1 (3-hydroxy-3-methylglutaryl-CoA synthase 1)
- MCL1 (MCL1 apoptosis regulator, BCL2 family member)
- ITGA6 (integrin subunit alpha 6)
- CAPN5 (calpain 5)
- TNS4 (tensin 4)
- NFE2L1 (NFE2 like bZIP transcription factor 1)
- CEACAM1 (CEA cell adhesion molecule 1)
- TRIM31 (tripartite motif containing 31)
- DSPP (dentin sialophosphoprotein)
- TCF7L2 (transcription factor 7 like 2)
- NR4A1 (nuclear receptor subfamily 4 group A member 1)
- FOS (Fos proto-oncogene, AP-1 transcription factor subunit)
- HDAC9 (histone deacetylase 9)
- TTYH3 (tweety family member 3)
- TGFA (transforming growth factor alpha)
- POLD4 (DNA polymerase delta 4, accessory subunit)
- RPS18 (ribosomal protein S18)
- EPHA2 (EPH receptor A2)
- GAREM1 (GRB2 associated regulator of MAPK1 subtype 1)

Decreased expression (100):
- FGFR2 (fibroblast growth factor receptor 2)
- HSPA5 (heat shock protein family A (Hsp70) member 5)
- TPT1 (tumor protein, translationally-controlled 1)
- AGR2 (anterior gradient 2, protein disulphide isomerase family member)
- GAPDH (glyceraldehyde-3-phosphate dehydrogenase)
- HSP90B1 (heat shock protein 90 beta family member 1)
- PGK1 (phosphoglycerate kinase 1)
- PTMA (prothymosin alpha)
- NPSR1 (neuropeptide S receptor 1)
- AHNAK (AHNAK nucleoprotein)
- KDM3A (lysine demethylase 3A)
- CANX (calnexin)
- HNRNPA2B1 (heterogeneous nuclear ribonucleoprotein A2/B1)
- CEMIP (cell migration inducing hyaluronidase 1)
- WDR45B (WD repeat domain 45B)
- ANXA2 (annexin A2)
- EPCAM (epithelial cell adhesion molecule)
- FTL (ferritin light chain)
- CDK6 (cyclin dependent kinase 6)
- RPL35A (ribosomal protein L35a)
- SCD (stearoyl-CoA desaturase)
- GFPT1 (glutamine--fructose-6-phosphate transaminase 1)
- AGAP1 (ArfGAP with GTPase domain, ankyrin repeat and PH domain 1)
- COPB2 (coat protein complex I subunit beta 2)
- IARS1 (isoleucyl-tRNA synthetase 1)
- RAB1A (RAB1A, member RAS oncogene family)
- TMEM123 (transmembrane protein 123)
- EIF4A2 (eukaryotic translation initiation factor 4A2)
- CTNNB1 (catenin beta 1)
- MBNL2 (muscleblind like splicing regulator 2)
- HLA-C (major histocompatibility complex, class I, C)
- TFRC (transferrin receptor)
- SLC38A1 (solute carrier family 38 member 1)
- SLC25A36 (solute carrier family 25 member 36)
- KRT18 (keratin 18)
- RSL1D1 (ribosomal L1 domain containing 1)
- RPS25 (ribosomal protein S25)
- ATP1B1 (ATPase Na+/K+ transporting subunit beta 1)
- RPL38 (ribosomal protein L38)
- HSPD1 (heat shock protein family D (Hsp60) member 1)
- ZCCHC7 (zinc finger CCHC-type containing 7)
- RPLP1 (ribosomal protein lateral stalk subunit P1)
- MAML2 (mastermind like transcriptional coactivator 2)
- HLA-E (major histocompatibility complex, class I, E)
- ZKSCAN1 (zinc finger with KRAB and SCAN domains 1)
- TMSB4X (thymosin beta 4 X-linked)
- RPL34 (ribosomal protein L34)
- NDRG1 (N-myc downstream regulated 1)
- TRPS1 (transcriptional repressor GATA binding 1)
- DSG2 (desmoglein 2)
- YWHAE (tyrosine 3-monooxygenase/tryptophan 5-monooxygenase activation protein epsilon)
- ATF5 (activating transcription factor 5)
- EMP1 (epithelial membrane protein 1)
- AGR3 (anterior gradient 3, protein disulphide isomerase family member)
- KLF5 (KLF transcription factor 5)
- RPS8 (ribosomal protein S8)
- RPL19 (ribosomal protein L19)
- ARFGEF2 (ARF guanine nucleotide exchange factor 2)
- ACACA (acetyl-CoA carboxylase alpha)
- PDIA3 (protein disulfide isomerase family A member 3)
- KPNB1 (karyopherin subunit beta 1)
- TAF1D (TATA-box binding protein associated factor, RNA polymerase I subunit D)
- CCDC47 (coiled-coil domain containing 47)
- GOLGA4 (golgin A4)
- EHBP1 (EH domain binding protein 1)
- TAF15 (TATA-box binding protein associated factor 15)
- HNRNPU (heterogeneous nuclear ribonucleoprotein U)
- ARL6IP1 (ARL6 interacting reticulophagy regulator 1)
- MORF4L2 (mortality factor 4 like 2)
- CALM2 (calmodulin 2)
- EEPD1 (endonuclease/exonuclease/phosphatase family domain containing 1)
- UBB (ubiquitin B)
- RAB2A (RAB2A, member RAS oncogene family)
- PTPRN2 (protein tyrosine phosphatase receptor type N2)
- ASNS (asparagine synthetase (glutamine-hydrolyzing))
- NUFIP2 (nuclear FMR1 interacting protein 2)
- NFIA (nuclear factor I A)
- RTN3 (reticulon 3)
- FRMD5 (FERM domain containing 5)
- SUN1 (Sad1 and UNC84 domain containing 1)
- AOPEP (aminopeptidase O (putative))
- ADD3 (adducin 3)
- RPS24 (ribosomal protein S24)
- KLHL29 (kelch like family member 29)
- H1-0 (H1.0 linker histone)
- BACE2 (beta-secretase 2)
- RPS27A (ribosomal protein S27a)
- ZMYND8 (zinc finger MYND-type containing 8)
- EGLN3 (egl-9 family hypoxia inducible factor 3)
- GNB1 (G protein subunit beta 1)
- GMDS (GDP-mannose 4,6-dehydratase)
- TTC3 (tetratricopeptide repeat domain 3)
- STAU1 (staufen double-stranded RNA binding protein 1)
- CCND1 (cyclin D1)
- LOC112694756 (uncharaterized LOC112694756)
- ACSL4 (acyl-CoA synthetase long chain family member 4)
- RNF43 (ring finger protein 43)
- HDLBP (high density lipoprotein binding protein)
- YWHAB (tyrosine 3-monooxygenase/tryptophan 5-monooxygenase activation protein beta)
- RPL36A (ribosomal protein L36a)

Set: Nafamostat (mesylate)_KATO III
Nafamostat (mesylate) perturbation in KATO III cell line (Tahoe Therapeutics)
